Organism: Homo sapiens
Source: Harmonizome dataset Tahoe Therapeutics Tahoe 100M Perturbation Atlas
Set type: drug perturbation
Association: gene-drug perturbation associations by differential expression of gene following drug perturbation
Measurement: gene expression by RNA-seq

Increased expression (100):
- AKAP12 (A-kinase anchoring protein 12)
- VIM (vimentin)
- TMSB10 (thymosin beta 10)
- ERRFI1 (ERBB receptor feedback inhibitor 1)
- EEF2 (eukaryotic translation elongation factor 2)
- PTMA (prothymosin alpha)
- KDM3A (lysine demethylase 3A)
- PPP1R15A (protein phosphatase 1 regulatory subunit 15A)
- FTH1 (ferritin heavy chain 1)
- CTSB (cathepsin B)
- NAMPT (nicotinamide phosphoribosyltransferase)
- HSP90AB1 (heat shock protein 90 alpha family class B member 1)
- CALM1 (calmodulin 1)
- SERPINE1 (serpin family E member 1)
- NUP58 (nucleoporin 58)
- ADM (adrenomedullin)
- RPS3 (ribosomal protein S3)
- NPM1 (nucleophosmin 1)
- ELL2 (elongation factor for RNA polymerase II 2)
- ATP13A3 (ATPase 13A3)
- RNF145 (ring finger protein 145)
- RPL35A (ribosomal protein L35a)
- EIF3E (eukaryotic translation initiation factor 3 subunit E)
- SPAG9 (sperm associated antigen 9)
- RBPJ (recombination signal binding protein for immunoglobulin kappa J region)
- HILPDA (hypoxia inducible lipid droplet associated)
- JUN (Jun proto-oncogene, AP-1 transcription factor subunit)
- MT2A (metallothionein 2A)
- ANXA2 (annexin A2)
- IGFBP3 (insulin like growth factor binding protein 3)
- WDR43 (WD repeat domain 43)
- CXCL8 (C-X-C motif chemokine ligand 8)
- HNRNPU (heterogeneous nuclear ribonucleoprotein U)
- H1-0 (H1.0 linker histone)
- EIF4B (eukaryotic translation initiation factor 4B)
- ITGB1 (integrin subunit beta 1)
- DDIT4 (DNA damage inducible transcript 4)
- EIF1 (eukaryotic translation initiation factor 1)
- CD109 (CD109 molecule)
- OGT (O-linked N-acetylglucosamine (GlcNAc) transferase)
- BTG1 (BTG anti-proliferation factor 1)
- RACK1 (receptor for activated C kinase 1)
- PCBP2 (poly(rC) binding protein 2)
- LOC102724023 (glutamine amidotransferase class 1 domain containing 3B)
- RPS19 (ribosomal protein S19)
- SRRM2 (serine/arginine repetitive matrix 2)
- RPL12 (ribosomal protein L12)
- RPS27A (ribosomal protein S27a)
- FGFR1 (fibroblast growth factor receptor 1)
- QKI (QKI, KH domain containing RNA binding)
- TPI1 (triosephosphate isomerase 1)
- PSMD14 (proteasome 26S subunit, non-ATPase 14)
- MXI1 (MAX interactor 1, dimerization protein)
- RPS12 (ribosomal protein S12)
- ENO2 (enolase 2)
- YBX1 (Y-box binding protein 1)
- RPL37A (ribosomal protein L37a)
- UBR5 (ubiquitin protein ligase E3 component n-recognin 5)
- RPS7 (ribosomal protein S7)
- PGK1 (phosphoglycerate kinase 1)
- ATF4 (activating transcription factor 4)
- FLNA (filamin A)
- WDR45B (WD repeat domain 45B)
- PLIN2 (perilipin 2)
- CLIC1 (CLIC family member 1)
- ARGLU1 (arginine and glutamate rich 1)
- SFTPA2 (surfactant protein A2)
- HDAC3 (histone deacetylase 3)
- CHD1 (chromodomain helicase DNA binding protein 1)
- CSDE1 (cold shock domain containing E1)
- RAI1 (retinoic acid induced 1)
- BHLHE40 (basic helix-loop-helix family member e40)
- RPL36 (ribosomal protein L36)
- MYH9 (myosin heavy chain 9)
- PNISR (PNN interacting serine and arginine rich protein)
- P4HA1 (prolyl 4-hydroxylase subunit alpha 1)
- PUM1 (pumilio RNA binding family member 1)
- HNRNPA1 (heterogeneous nuclear ribonucleoprotein A1)
- RAB8B (RAB8B, member RAS oncogene family)
- PMAIP1 (phorbol-12-myristate-13-acetate-induced protein 1)
- WSB1 (WD repeat and SOCS box containing 1)
- RPL11 (ribosomal protein L11)
- ZNF292 (zinc finger protein 292)
- CCSAP (centriole, cilia and spindle associated protein)
- RPL23 (ribosomal protein L23)
- RPS14 (ribosomal protein S14)
- NFATC2 (nuclear factor of activated T cells 2)
- NACA (nascent polypeptide associated complex subunit alpha)
- MALT1 (MALT1 paracaspase)
- SRRM1 (serine and arginine repetitive matrix 1)
- CNOT2 (CCR4-NOT transcription complex subunit 2)
- TRIP10 (thyroid hormone receptor interactor 10)
- HSPD1 (heat shock protein family D (Hsp60) member 1)
- TRIM33 (tripartite motif containing 33)
- CSTB (cystatin B)
- PAWR (pro-apoptotic WT1 regulator)
- DHX15 (DEAH-box helicase 15)
- EIF4A3 (eukaryotic translation initiation factor 4A3)
- USP3 (ubiquitin specific peptidase 3)
- ARRDC3 (arrestin domain containing 3)

Decreased expression (100):
GAPDH, EXT1, ASPH, ACTG1, EFNA5, PRKG1, PTPRG, PLEKHA5, USP34, PABPC1, SAMD3, GPC6, RPS6, TEAD1, IMMP2L, NALF1, CALD1, DPYD, SIPA1L1, KIAA1217, RUNX1, CDK6, EIF4G3, ZSWIM6, VPS13B,
PKM, SDCCAG8, NDRG1, TXNRD1, NAV1, ASAP1, PTK2, CDH13, JMJD1C, HNRNPA2B1, SMURF2, PDE4D, FNDC3B, SRGAP1, MSR1, KIAA1549L, TAS2R14, ASCC3, PTPRD, GPHN, HSP90B1, ACTR2, PHACTR1, SMYD3, ALCAM,
HMGA2, HDAC9, ANO6, DSCAM, HMGA1, SAMD4A, BPTF, ZBTB20, POTEF, SLC8A1, PCLO, DTNA, AP3B1, MBD5, NABP1, KCNQ5, NF1, BRIP1, ZNF804A, NUFIP2, PBX3, RTN4, AGAP1, ABL2, ANTXR2,
SLC38A2, EXOC6B, KDM4C, RPS23, ADAMTS6, RABGAP1L, TAOK1, CDK14, ANK3, DOCK4, MAPKAP1, MAML2, DDAH1, ATXN1, TLE4, RBMS3, RFX3, VCL, ASH1L, WNK1, NBAS, PCNX4, DLG1, SBF2, NTM

Gene list: Osimertinib (mesylate)_LOX-IMVI
Osimertinib (mesylate) perturbation in LOX-IMVI cell line (Tahoe Therapeutics)
